Organism: Homo sapiens
Source: Enrichr library LINCS L1000 Chem Pert
Set type: genes differentially expressed after treatment with a drug or compound
Resource: https://clue.io/

Up-regulated or higher (138):
- ADCY2 (adenylate cyclase 2)
- SPPL2B (signal peptide peptidase like 2B)
- SRPK3 (SRSF protein kinase 3)
- C1QL1 (complement C1q like 1)
- CABP5 (calcium binding protein 5)
- LSM14A (LSM14A mRNA processing body assembly factor)
- ENTREP3 (endosomal transmembrane epsin interactor 3)
- ZRSR2 (zinc finger CCCH-type, RNA binding motif and serine/arginine rich 2)
- CD40 (CD40 molecule)
- DNAH9 (dynein axonemal heavy chain 9)
- CREBBP (CREB binding lysine acetyltransferase)
- AKT1 (AKT serine/threonine kinase 1)
- EMX1 (empty spiracles homeobox 1)
- WSB2 (WD repeat and SOCS box containing 2)
- ABI2 (abl interactor 2)
- CA4 (carbonic anhydrase 4)
- MARK1 (microtubule affinity regulating kinase 1)
- CLCNKB (chloride voltage-gated channel Kb)
- C11ORF48
- STXBP2 (syntaxin binding protein 2)
- HDGFL3 (HDGF like 3)
- CYP2J2 (cytochrome P450 family 2 subfamily J member 2)
- MAIP1 (matrix AAA peptidase interacting protein 1)
- AURKA (aurora kinase A)
- EIF5A (eukaryotic translation initiation factor 5A)
- C2CD5 (C2 calcium dependent domain containing 5)
- ADH5 (alcohol dehydrogenase 5 (class III), chi polypeptide)
- KCNJ5 (potassium inwardly rectifying channel subfamily J member 5)
- ASAP2 (ArfGAP with SH3 domain, ankyrin repeat and PH domain 2)
- ARHGAP33 (Rho GTPase activating protein 33)
- CEP76 (centrosomal protein 76)
- TRIM13 (tripartite motif containing 13)
- DDB2 (damage specific DNA binding protein 2)
- NPEPL1 (aminopeptidase like 1)
- PWP1 (PWP1 homolog, endonuclein)
- SORBS3 (sorbin and SH3 domain containing 3)
- PLXNB1 (plexin B1)
- C5 (complement C5)
- MVB12B (multivesicular body subunit 12B)
- PLSCR2 (phospholipid scramblase 2)
- FBXO9 (F-box protein 9)
- CLEC7A (C-type lectin domain containing 7A)
- DCAF10 (DDB1 and CUL4 associated factor 10)
- CCL25 (C-C motif chemokine ligand 25)
- FMO2 (flavin containing dimethylaniline monoxygenase 2)
- SOX11 (SRY-box transcription factor 11)
- SPN (sialophorin)
- BCAP29 (B cell receptor associated protein 29)
- AKAP13 (A-kinase anchoring protein 13)
- SGF29 (SAGA complex associated factor 29)
- ANP32A (acidic nuclear phosphoprotein 32 family member A)
- MSX1 (msh homeobox 1)
- NOTCH1 (notch receptor 1)
- FBXL12 (F-box and leucine rich repeat protein 12)
- CCDC93 (CCC complex scaffolding subunit CCDC93)
- CUL9 (cullin 9)
- SERPINB3 (serpin family B member 3)
- RBM15B (RNA binding motif protein 15B)
- EDA2R (ectodysplasin A2 receptor)
- ZNF93 (zinc finger protein 93)
- RPL18 (ribosomal protein L18)
- REEP4 (receptor accessory protein 4)
- CYP2W1 (cytochrome P450 family 2 subfamily W member 1)
- GOSR2 (golgi SNAP receptor complex member 2)
- HDAC6 (histone deacetylase 6)
- MAP2K2 (mitogen-activated protein kinase kinase 2)
- ADRA2B (adrenoceptor alpha 2B)
- SQLE (squalene epoxidase)
- GRID2 (glutamate ionotropic receptor delta type subunit 2)
- ELAVL2 (ELAV like RNA binding protein 2)
- BCL2L14 (BCL2 like 14)
- PPP1R14B (protein phosphatase 1 regulatory inhibitor subunit 14B)
- HGH1 (HGH1 cochaperone)
- SLC38A6 (solute carrier family 38 member 6)
- CD55 (CD55 molecule (Cromer blood group))
- ZNF821 (zinc finger protein 821)
- HBB (hemoglobin subunit beta)
- EPOR (erythropoietin receptor)
- PTPRF (protein tyrosine phosphatase receptor type F)
- KIF15 (kinesin family member 15)
- CRB1 (crumbs cell polarity complex component 1)
- ITPR1 (inositol 1,4,5-trisphosphate receptor type 1)
- ZNHIT1 (zinc finger HIT-type containing 1)
- SYDE1 (synapse defective Rho GTPase activating protein 1)
- DOCK6 (dedicator of cytokinesis 6)
- UBE2C (ubiquitin conjugating enzyme E2 C)
- ADAM10 (ADAM metallopeptidase domain 10)
- ERLIN1 (ER lipid raft associated 1)
- ENC1 (ectodermal-neural cortex 1)
- PPARG (peroxisome proliferator activated receptor gamma)
- BCAR3 (BCAR3 adaptor protein, NSP family member)
- ECE2 (endothelin converting enzyme 2)
- MARS1 (methionyl-tRNA synthetase 1)
- CCPG1 (cell cycle progression 1)
- RRP8 (ribosomal RNA processing 8)
- DRD2 (dopamine receptor D2)
- ZSCAN12 (zinc finger and SCAN domain containing 12)
- PKLR (pyruvate kinase L/R)
- CFAP68 (cilia and flagella associated protein 68)
- RPA1 (replication protein A1)
- ARL4A (ARF like GTPase 4A)
- ATP11A (ATPase phospholipid transporting 11A)
- COL8A2 (collagen type VIII alpha 2 chain)
- MNAT1 (MNAT1 component of CDK activating kinase)
- ARID5A (AT-rich interaction domain 5A)
- WNT7A (Wnt family member 7A)
- CDH3 (cadherin 3)
- SLC27A3 (solute carrier family 27 member 3)
- JUN (Jun proto-oncogene, AP-1 transcription factor subunit)
- DYNC2LI1 (dynein cytoplasmic 2 light intermediate chain 1)
- CENPN (centromere protein N)
- BTBD2 (BTB domain containing 2)
- CHRNA9 (cholinergic receptor nicotinic alpha 9 subunit)
- CLPP (caseinolytic mitochondrial matrix peptidase proteolytic subunit)
- CDKN2D (cyclin dependent kinase inhibitor 2D)
- CBLL1 (Cbl proto-oncogene like 1)
- GRIK1 (glutamate ionotropic receptor kainate type subunit 1)
- SSTR3 (somatostatin receptor 3)
- CASP10 (caspase 10)
- ASS1 (argininosuccinate synthase 1)
- PLXDC1 (plexin domain containing 1)
- FADS1 (fatty acid desaturase 1)
- HFE (homeostatic iron regulator)
- CTF1 (cardiotrophin 1)
- FAM13B (family with sequence similarity 13 member B)
- CD6 (CD6 molecule)
- ARHGAP35 (Rho GTPase activating protein 35)
- SNCA (synuclein alpha)
- ATF4 (activating transcription factor 4)
- ASRGL1 (asparaginase and isoaspartyl peptidase 1)
- CDHR1 (cadherin related family member 1)
- CPA4 (carboxypeptidase A4)
- S100A13 (S100 calcium binding protein A13)
- RREB1 (ras responsive element binding protein 1)
- DPYD (dihydropyrimidine dehydrogenase)
- ATAD2 (ATPase family AAA domain containing 2)
- HLF (HLF transcription factor, PAR bZIP family member)
- ADRA2A (adrenoceptor alpha 2A)

Down-regulated or lower (56):
- B4GALT7 (beta-1,4-galactosyltransferase 7)
- HADHA (hydroxyacyl-CoA dehydrogenase trifunctional multienzyme complex subunit alpha)
- ABCF2 (ATP binding cassette subfamily F member 2)
- CENPC (centromere protein C)
- CNIH1 (cornichon family member 1)
- HROB (homologous recombination factor with OB-fold)
- LMX1B (LIM homeobox transcription factor 1 beta)
- EGFR (epidermal growth factor receptor)
- ZNF586 (zinc finger protein 586)
- GNAS (GNAS complex locus)
- TBC1D1 (TBC1 domain family member 1)
- HSPH1 (heat shock protein family H (Hsp110) member 1)
- IFT74 (intraflagellar transport 74)
- ARL1 (ARF like GTPase 1)
- CD86 (CD86 molecule)
- ADAR (adenosine deaminase RNA specific)
- COL11A2 (collagen type XI alpha 2 chain)
- AKAP10 (A-kinase anchoring protein 10)
- CDC16 (cell division cycle 16)
- HFE (homeostatic iron regulator)
- PLK1 (polo like kinase 1)
- ARHGAP22 (Rho GTPase activating protein 22)
- CYLD (CYLD lysine 63 deubiquitinase)
- CASP3 (caspase 3)
- CREBL2 (cAMP responsive element binding protein like 2)
- BSPRY (B-box and SPRY domain containing)
- MELK (maternal embryonic leucine zipper kinase)
- HMGCR (3-hydroxy-3-methylglutaryl-CoA reductase)
- RXYLT1 (ribitol xylosyltransferase 1)
- CLEC16A (C-type lectin domain containing 16A)
- NREP (neuronal regeneration related protein)
- CADM4 (cell adhesion molecule 4)
- CLN8 (CLN8 transmembrane ER and ERGIC protein)
- DNAJC1 (DnaJ heat shock protein family (Hsp40) member C1)
- MYL9 (myosin light chain 9)
- EED (embryonic ectoderm development)
- KLHL21 (kelch like family member 21)
- ANK2 (ankyrin 2)
- COL5A1 (collagen type V alpha 1 chain)
- PPWD1 (peptidylprolyl isomerase domain and WD repeat containing 1)
- ATP8B4 (ATPase phospholipid transporting 8B4 (putative))
- IGHM (immunoglobulin heavy constant mu)
- ITGB3 (integrin subunit beta 3)
- OXCT1 (3-oxoacid CoA-transferase 1)
- CORO1A (coronin 1A)
- DICER1 (dicer 1, ribonuclease III)
- TIMM9 (translocase of inner mitochondrial membrane 9)
- KCNC3 (potassium voltage-gated channel subfamily C member 3)
- CCL5 (C-C motif chemokine ligand 5)
- KIT (KIT proto-oncogene, receptor tyrosine kinase)
- ANKRD36BP2 (ankyrin repeat domain 36B pseudogene 2)
- MTCL1 (microtubule crosslinking factor 1)
- FZR1 (fizzy and cell division cycle 20 related 1)
- HSPG2 (heparan sulfate proteoglycan 2)
- ARHGAP19 (Rho GTPase activating protein 19)
- EML3 (EMAP like 3)

Gene set: CPC006 VCAP 6H-BRD-K73261812-10.0
